Up-regulated Genes In Striatum Of Foxp1 KO Vs WT Mice GSE62718
Mus musculus, Enrichr library HDSigDB Mouse 2021

Study: GSE62718
Set type: gene signatures collected for Huntington's disease research
Resource: https://www.hdinhd.org/

Genes (237):
Sez6l, Eps8, Pla2g7, Slco2a1, Kcnn2, Luzp2, Oxr1, Tmem65, Pcdh20, Plch1, Tcerg1l, Fam107a, Gpnmb, Sdf2l1, Bhlhe40, Sipa1l2, Fgf12, Pkp2, Nog, Nhsl1, Rin3, Dusp4, Kcnip1, Nostrin, Gng4,
Arsj, Tbc1d1, Fgf10, Prkar2a, Rhou, Unc5d, Napepld, Kcns3, Mctp2, Vamp1, Csgalnact1, Slc6a13, Epha3, Adcy8, Htr7, Cdk14, Ramp3, Nell1, Kcnb2, Itpk1, Armh4, Nectin1, Hdac9, Kcnab3, Zbtb16,
Ppfia2, Fbxo34, Ildr2, Erbb4, Ralyl, Crtac1, Oxtr, Rxfp3, Cadps, Nefl, Homer2, Plcb4, Epha10, Mertk, Lin7a, Tox2, Hif3a, Dcn, Phactr2, Ppm1e, Nrxn1, Calb2, Disp3, Sphkap, Hcrtr2,
Nefh, Angptl4, Rasgrf2, Lifr, Nrip3, Btbd3, Megf9, Marchf1, Cyp1b1, Ggact, Hs3st1, Igf1, Fyb2, Bcat1, Tunar, Slc9a9, Dleu7, Elavl2, Slit2, Ccng1, Etnppl, Fas, Lrch4, Stxbp6, Slc8a1,
Ccdc136, Map3k6, Akain1, Tshz2, Edil3, Dipk2a, Rnf182, Krt12, St8sia1, Kcnd3, Gnai1, Efr3a, Six4, Dpyd, Trim66, Tcim, Igsf3, Megf11, Acacb, Ccdc141, Glra3, Shisal1, Ogn, Tmem132c, Nlk,
Hapln1, Plcxd2, Sptssb, Klhdc7a, Hspa5, Ppfibp1, Fgd4, Sult1a1, Pip5k1b, Ank1, Nxph1, Gjb6, Camk2d, Ubash3b, Ddo, Tsc22d3, Ankrd29, Cpne7, Kcnmb2, Gabra1, Cav2, Paqr8, Tmem108, Pkib, Sertm1,
Ptprg, Adarb1, Ifit1bl1, Ccne1, Ctxn3, Nudt12, Magi1, Hspa1b, Evc2, Elavl4, Cdkn1a, Kcnip4, Gabrg1, Col4a3, Rad51c, Klhdc8a, Synj2, Ppm1l, Samd3, Qrfpr, Palmd, Clmp, Zbtb7c, Farp1, Flt3,
Elfn1, Htr2a, Vsnl1, Frmpd1, Lipa, Spp1, Gpr22, Rasd1, Tanc1, Ptgds, Epha5, Tmem200a, Ebf2, Pcdh8, Pid1, Jdp2, Prr13, Lancl3, Ngf, Dpp10, Smim3, Crh, Cthrc1, Nmbr, Sox17,
Atp10a, Esr1, Camk2n2, Kcnj3, Ntng1, Tafa2, Dner, Phyh, Plcd4, Serpini1, Trpc4, Nkrf, Mreg, Ndst3, Pnoc, Cd83, Ankrd34c, Cdh12, Otof, Vwc2, Tmem196, Hcn1, Cracd, Prkg2, Nrp2,
Exph5, Plin4, Klhl14, Pcdh19, Tmem200c, Minar1, Cartpt, Cbln4, Stard8, Wnt5a, Steap2, Lurap1l
